Organism: Homo sapiens
Source: Harmonizome dataset CMAP Signatures of Differentially Expressed Genes for Small Molecules
Set type: small molecule perturbation
Association: gene-small molecule associations by differential expression of gene following small molecule perturbation
Measurement: gene expression by microarray

Increased expression (100):
AFG2B, AP5Z1, APP, ATF7IP, ATG3, ATXN7, BCL11B, BIRC3, BLTP1, BMP1, CAPN5, CDK10, CDKN1C, CELSR2, CHMP6, CHST3, CNTNAP1, CPT1A, CTSZ, DBF4B, DLX2, DMAC2, DYRK3, EN2, ERP44,
FABP4, FAM89B, FBXL7, FGFR2, GAMT, GGA2, GPER1, GSDMB, GSK3A, HERC4, HLA-G, HNRNPM, IFI16, ITFG2, JAG2, KDM4A, KIF5C, L3MBTL1, LINC00115, MAPKAPK2, MCM3AP, METTL3, MINDY3, MON2, MRPL44,
MYLK, MYO1D, MYOZ3, MZF1, NGDN, NTSR1, OAS1, PARP3, PGAP1, PGAP3, PHF20L1, PIK3R1, PILRB, PIM1, PRRG2, PVT1, RAC3, RALGDS, RARG, RBM19, RFX7, RPL14, RRN3, RTN2, SAMD4A,
SCAPER, SGCB, SGSM3, SIN3B, SKIC8, SLC43A1, SOCS6, SPATA2L, SPN, SPTAN1, SSBP1, SUPT3H, SYK, TLR2, TRA2A, USP5, UTP18, VEGFA, VPS37A, WHRN, ZC3H7B, ZNF174, ZNF267, ZNF492, ZNF609

Decreased expression (99):
- ABHD11 (abhydrolase domain containing 11)
- ADPRM (ADP-ribose/CDP-alcohol diphosphatase, manganese dependent)
- AGO4 (argonaute RISC component 4)
- ALG3 (ALG3 alpha-1,3- mannosyltransferase)
- ALKBH4 (alkB homolog 4, lysine demethylase)
- ALPK1 (alpha kinase 1)
- ANG (angiogenin)
- APBB1 (amyloid beta precursor protein binding family B member 1)
- ARAF (A-Raf proto-oncogene, serine/threonine kinase)
- ARHGEF28 (Rho guanine nucleotide exchange factor 28)
- BMERB1 (bMERB domain containing 1)
- C1QTNF1 (C1q and TNF related 1)
- C1R (complement C1r)
- C21orf91 (chromosome 21 open reading frame 91)
- C4BPA (complement component 4 binding protein alpha)
- CATSPERZ (catsper channel auxiliary subunit zeta)
- CCN2 (cellular communication network factor 2)
- CCNT1 (cyclin T1)
- CIDEB (cell death inducing DFFA like effector b)
- CIDEC (cell death inducing DFFA like effector c)
- CUZD1 (CUB and zona pellucida like domains 1)
- DGCR11 (DiGeorge syndrome critical region gene 11)
- DHX57 (DExH-box helicase 57)
- DOLPP1 (dolichyldiphosphatase 1)
- DUSP2 (dual specificity phosphatase 2)
- EAF2 (ELL associated factor 2)
- ECM1 (extracellular matrix protein 1)
- ELOVL4 (ELOVL fatty acid elongase 4)
- ENTPD7 (ectonucleoside triphosphate diphosphohydrolase 7)
- EPN3 (epsin 3)
- ETAA1 (ETAA1 activator of ATR kinase)
- ETNK2 (ethanolamine kinase 2)
- EXD3 (exonuclease 3'-5' domain containing 3)
- EXOSC5 (exosome component 5)
- FBRS (fibrosin)
- FBXL2 (F-box and leucine rich repeat protein 2)
- FOXC1 (forkhead box C1)
- FUZ (fuzzy planar cell polarity protein)
- GPATCH2L (G-patch domain containing 2 like)
- H3C8 (H3 clustered histone 8)
- HDAC7 (histone deacetylase 7)
- HSD17B14 (hydroxysteroid 17-beta dehydrogenase 14)
- IFT122 (intraflagellar transport 122)
- IL6 (interleukin 6)
- INF2 (inverted formin 2)
- JHY (junctional cadherin complex regulator)
- KIAA0930 (KIAA0930)
- LMO7 (LIM domain 7)
- LYL1 (LYL1 basic helix-loop-helix family member)
- MAGEH1 (MAGE family member H1)
- MAP2 (microtubule associated protein 2)
- MICOS10P1 (MICOS10 pseudogene 1)
- MORN1 (MORN repeat containing 1)
- MTERF4 (mitochondrial transcription termination factor 4)
- MTHFD2L (methylenetetrahydrofolate dehydrogenase (NADP+ dependent) 2 like)
- MXD3 (MAX dimerization protein 3)
- NR3C2 (nuclear receptor subfamily 3 group C member 2)
- NSUN6 (NOP2/Sun RNA methyltransferase 6)
- NXPE3 (neurexophilin and PC-esterase domain family member 3)
- NYNRIN (NYN domain and retroviral integrase containing)
- OLFML2A (olfactomedin like 2A)
- ORAI3 (ORAI calcium release-activated calcium modulator 3)
- OVGP1 (oviductal glycoprotein 1)
- P2RY6 (pyrimidinergic receptor P2Y6)
- PACS1 (phosphofurin acidic cluster sorting protein 1)
- PAIP2B (poly(A) binding protein interacting protein 2B)
- PAQR4 (progestin and adipoQ receptor family member 4)
- PIM2 (Pim-2 proto-oncogene, serine/threonine kinase)
- POLH (DNA polymerase eta)
- POLM (DNA polymerase mu)
- PPDPF (pancreatic progenitor cell differentiation and proliferation factor)
- PSKH1 (protein serine kinase H1)
- PTCD2 (pentatricopeptide repeat domain 2)
- PTPN14 (protein tyrosine phosphatase non-receptor type 14)
- RECQL4 (RecQ like helicase 4)
- RHOBTB2 (Rho related BTB domain containing 2)
- S100A3 (S100 calcium binding protein A3)
- SCEL (sciellin)
- SCIN (scinderin)
- SEMA4D (semaphorin 4D)
- SETD1A (SET domain containing 1A, histone lysine methyltransferase)
- SPOUT1 (SPOUT domain containing methyltransferase 1)
- STARD13 (StAR related lipid transfer domain containing 13)
- STARD5 (StAR related lipid transfer domain containing 5)
- TRIM25 (tripartite motif containing 25)
- TRMT2A (tRNA methyltransferase 2A)
- TUBA3C (tubulin alpha 3c)
- TUBB2B (tubulin beta 2B class IIb)
- XAB2 (XPA binding protein 2)
- YIF1B (Yip1 interacting factor homolog B, membrane trafficking protein)
- YY2 (YY2 transcription factor)
- ZC2HC1C (zinc finger C2HC-type containing 1C)
- ZNF232 (zinc finger protein 232)
- ZNF408 (zinc finger protein 408)
- ZNF41 (zinc finger protein 41)
- ZNF415 (zinc finger protein 415)
- ZNF571 (zinc finger protein 571)
- ZNF573 (zinc finger protein 573)
- ZNF675 (zinc finger protein 675)

Gene set: 0316684-0000-7057
